CNR1
Homo sapiens, Harmonizome dataset LINCS L1000 CMAP CRISPR Knockout Consensus Signatures

cannabinoid receptor 1 (brain). This gene encodes one of two cannabinoid receptors. The cannabinoids, principally delta-9-tetrahydrocannabinol and synthetic analogs, are psychoactive ingredients of marijuana. The cannabinoid receptors are members of the guanine-nucleotide-binding protein (G-protein) coupled receptor family, which inhibit adenylate cyclase activity in a dose-dependent, stereoselective and pertussis toxin-sensitive manner. The two receptors have been found to be involved in the cannabinoid-induced CNS effects (including alterations in mood and cognition) experienced by users of marijuana. Multiple transcript variants encoding two different protein isoforms have been described for this gene. [provided by RefSeq, May 2009] (NCBI Entrez Gene Database, 1268)

Link: https://ncbi.nlm.nih.gov/gene/1268
Set type: gene perturbation
Association: gene-gene associations by differential expression of gene A following perturbation of gene B
Measurement: gene expression by L1000 assay

Increased expression (249):
HSPB1, HOPX, MAP7, CXCL10, PLA2G2A, CXCL14, CXCL13, SELENOP, GBP1, ASPH, TSPAN13, GCH1, NNMT, KRT17, CLU, TMEM14A, COQ8A, LMO3, SPARCL1, SPRR1B, LYZ, GBP2, GRIA2, TMEM126B, MALL,
SLN, GJA1, CXCL2, C1QA, SPP1, IL32, AKR1C3, HSPB8, DNAJA3, ENPP2, SFN, CXADR, CHGB, HPGD, CXCL9, NEDD9, S100A2, PCSK1, FABP5, SERPINB5, PCK1, FHL1, ACTA1, AIM2, CD69,
PHACTR2, ADM, CIDEC, S100A8, CD36, ACTC1, PLS3, AQP3, CXCL11, HS2ST1, CLEC2B, SNAP25, SLC2A5, SERPING1, PI3, AKR1B10, GUSBP3, MEN1, FABP4, ZDHHC6, SPINK2, TENT5A, TM4SF1, CPA3, RGS13,
PLOD2, ALDH3A2, GABRE, EDNRB, ADIPOQ, PCLAF, SPRR1A, MREG, MEOX2, MSX1, DIO2, C1S, PPA1, TENM3, RBM34, ADAMDEC1, DCK, PSMB3, ACTB, RHOA, MKNK1, NDFIP1, PLVAP, CASP2, MYBPC1,
BTG3, ASS1, MOB4, PTPRM, PRELID3B, KLHL41, PLPP1, CP, BMAL1, CCL19, CREG1, TNC, HEBP2, CTSB, SELENOF, DCPH1, MYOT, XIC, PCNA, SLC16A1, PPIC, SMPDL3A, DES, TPD52L1, NEFM,
S100A9, CCNC, ARHGEF3, CSRP3, COXFA4L2, DSC2, SERPINB1, MRPS30, MYL1, SGCB, SCAND1, MAP3K7CL, KRT14, RASIP1, RBM3, NMB, HSPB7, TNNT1, PSMD10, SPON1, EIF2S2, SRC, MLLT3, CPE, C1RL,
MECOM, TNNI1, PSMA3, CAPZA2, KLF5, PLIN1, ID1, SLC1A3, GIMAP6, BTBD3, HSPG2, SNHG14, MBIP, NXT2, CD55, GSTA4, CARTPT, VAMP5, LIMS1, VSNL1, TPM4, H1-2, ALDH3A1, PCSK5, IL13RA2,
COMMD10, GNAI1, LOX, TRIM16, ABLIM1, TCF4, DSG3, CA3, CEACAM1, NECTIN3, MYO7A, ATG5, KRT16, PEX3, AGTR1, MYH2, ID2, ARPC5, PON3, TIMP4, CCN3, CLIC5, HSPB6, TM2D1, GRK5,
RTN2, UBA2, SCRG1, LSM8, PBX1, PTH2R, LMBRD1, SLC35G2, NIT1, TNNC1, PDLIM3, RCN2, SCGN, CLCA4, ACYP2, TNNI2, MYL2, TBX3, CADM1, LYRM2, C11orf58, MED6, RGS5, CPB1, CA9,
NR1H3, ACSL5, EDN3, ACKR3, STMN2, GTPBP8, NDUFV2, KCNJ8, RHOH, PPL, IL18, VSIG4, KRT10, NDUFAB1, HDDC2, CKM, C3, ADH1B, KRT20, UFM1, EMID1, MMP12, PIK3C2A, RAB1A

Decreased expression (250):
ADO IPO13 DEFB1 PLBD1 RPS4Y1 LCN2 ASRGL1 PNMA8A CYP1B1 SORL1 TFPI2 CLEC11A TCN1 TGFA NT5E HLA-DQA1 MFAP3L TSPYL5 PROM1 PLLP KCTD12 FXYD2 MLPH COL9A2 PADI2
KLK11 COBL FHOD3 TRPM4 MS4A3 SRPX S100A12 NIBAN1 ANPEP HMGA1 ITGA4 ALDH1A3 PABPC4 HAL ANO1 BPI DIPK1A KIAA0930 COPS7A DEFA4 VCAN CRISPLD2 GRAMD1C DACT1 SPON2
SERINC5 HOXC10 WNT5B SFRP1 QPCT MGLL SIDT2 SLC3A1 HIP1R NELL1 CTDSPL ITM2C EPHX1 HTRA1 CTPS1 COL16A1 PDZK1IP1 PTPRD MZB1 BHLHE41 TXLNA MICAL1 G0S2 MYBL1 PPIF
CAMP RNF167 GLDC S100P COL9A3 EFHD1 INHBA FEZ1 ZNF217 GALC SEMA5A CLIP2 NBL1 MSMB RPS6KA2 OGDHL COL6A1 C5AR1 FBP1 BST1 KCNJ16 ARG1 ZBTB18 ALCAM GAS6
H2AZ2 IDH2 EGR2 RRAGD GREM1 STEAP3 NPEPL1 PLK2 PDE4A FGR GNAQ NUDT4 PRPF4 AP2B1 ANXA6 DPEP1 SLCO4C1 KRT19 DNAJC6 RIPK4 BLNK THBS1 PRKCA AHNAK STXBP2
ABCC5 FAM171A1 ARID1A RAB40B TADA2A DNMBP TSLIG3A PCDH9 STK38 NACC2 SFRP4 SYNGR3 PPDPF ZCCHC24 DDAH1 METRN POU2AF1 GPR137B OLFM4 GLOD4 EPCAM MYH10 NANS NXF3 THBS2
PTK2B MBL2 FOXC1 MSLN RRBP1 MAD1L1 BTG2 SH2B3 AZU1 ALDH8A1 PLCG2 FRMD4A PRRG1 PDGFRA ARHGAP22 PLCL1 CHST15 PPP1R3C RNASE3 CLC CYBA GREB1 CXCL12 PKP4 FIS1
FN1 PIEZO1 KIF13B CDH16 BACE1 SNCA CRELD2 WASHC4 FAAH SIRPA SLC5A6 RASSF2 CAD FTH1 UCHL1 TMEM63A NRBF2 PDZD8 SPINT1 CD79A ENPP4 ZDHHC7 ZFP36L1 ALDH2 TMC5
WNK1 SCG5 ITGB3 ALDH3B1 ENC1 GAS7 RNF130 TM9SF3 MUC4 PTGER2 ZSWIM8 ATP6V0A4 CSTF2T PIK3CD ANXA4 CPOX PLAT SLC19A2 ANK3 CNPY3 APOE RNF44 STK39 LEFTY1 MOK
PRG2 PILRB HMGB3 AQP9 CSF3R RFC5 ALDOB MAL PIK3R1 PHLDA1 ANXA11 BICC1 SEMA3C ARL4D CDC25B AMPD3 CX3CR1 CEACAM8 NKX3-1 SHB GABARAPL1 EPX ACSM3 CD4 GPC4
